Gene list: PD-102807
Species: Homo sapiens
Database: Enrichr library LINCS L1000 Chem Pert Consensus Sigs
Set type: genes differentially expressed after treatment with a drug or compound
Resource: https://maayanlab.cloud/sigcom-lincs/#/Download

Up-regulated or higher (244):
ABCC3, ABLIM1, ACAT2, ACTA1, AGBL5, AGR2, AGTR1, AHNAK, AHNAK2, ALDH3A1, ALDH3B1, AMACR, AMIGO2, ARHGEF2, ARHGEF40, ASNS, ATF4, ATP2A2, ATP9A, BASP1, BEX3, BGN, BHLHE41, BIN1, BST2,
C2CD5, CACNA1D, CANT1, CBS, CCNG2, CD34, CD52, CD55, CHAC1, CHST15, CKM, COL1A2, COMT, CRIP2, CST1, CTSA, CX3CL1, CX3CR1, CYP51A1, DACH1, DDAH2, DDIT3, DDIT4, DHCR24, DHCR7,
DLK1, DNAJC12, DPYSL2, EBP, EFNA1, EIF4EBP1, ERBB3, ERG28, F5, FADS2, FASN, FBN2, FDFT1, FDPS, FPGS, GAA, GALNT7, GATA6, GMDS, GNAS, GPX2, GPX4, GRB10, GSTA4, GTF2IRD1,
GUSB, HBP1, HERC6, HIRA, HMG20B, HMGCR, HMGCS1, ICA1, IDH1, IDI1, IFI27, IFI44, IFI44L, IFI6, IFIT1, IFITM1, IGF2R, IL1B, IL1RN, INHBA, INHBB, INPPL1, INSIG1, IRS2, ISG15,
JADE2, KCNN4, KDM5D, KIF13B, KLHL41, KLRK1, KRT23, KRT7, KYAT3, LAMA3, LDLR, LGALS3BP, LGR5, LIMCH1, LPIN1, LRRC8D, LSS, LY6E, MAGED2, MANSC1, MAP4K4, MB, MBOAT2, MBOAT7, MGAT4B,
MLF1, MME, MMP11, MMP7, MPDZ, MSLN, MSMO1, MTMR11, MUC5B, MX1, MX2, MYBPC1, MYL1, MYRF, NAV2, NBPF10, NEBL, NEU1, NPAS2, NPDC1, NUPR1, OAS1, OXA1L, PACSIN2, PAN2,
PBXIP1, PCCA, PCCB, PCOLCE, PDE10A, PDE4DIP, PDIA3, PEG10, PEG3, PENK, PGGHG, PHGDH, PHLDA1, PIK3C2B, PIK3IP1, PIP, PLAAT3, PLCB1, PLCB3, PLXND1, PNMA2, POSTN, PRAME, PRKCA, PROM1,
PSAT1, PSD3, PTCH1, PTGS2, PTN, PTX3, QPCT, R3HDM2, RAMP1, RASSF2, RET, RGS5, RIN2, RNH1, RPS4Y1, RSRP1, S100A10, S100P, SCD, SERPINB6, SERPINE2, SLC12A2, SLC12A7, SLC25A1, SLC67A1,
SLC7A7, SNX7, SOBP, SOX9, SPARC, SPATS2L, SPRY2, SQLE, SQSTM1, SREBF1, SREBF2, SYNM, TAPBP, TBL1X, TESC, TFF1, TIMP1, TKTL1, TM4SF1, TM4SF4, TNFAIP2, TNFAIP6, TNFRSF10B, TNFRSF11B, TNNC2,
TNNT1, TPD52L2, TPP1, TRIOBP, TSC22D1, TSC22D3, TSPAN12, TSPAN8, TSPO, TTC28, TTN, TUBA1A, UGT2B28, USP18, VAT1, VCAM1, VCAN, VEGFA, ZMIZ1

Down-regulated or lower (243):
KYNU, ID3, SPOP, STOM, TMPO, TIMM22, HOXB6, IPO13, CD177, FXYD1, FEN1, CITED2, CA2, WDR3, AMD1, OGFOD1, HSPB8, PPM1D, CHORDC1, GCLC, SLC25A32, CCN2, EED, SNTB2, ADA,
CASP3, LITAF, RRP15, DPT, DEFB1, LAPTM4B, SCGB2A1, GPRASP1, SERPINF1, EIF1AX, PLN, UCHL5, P2RY14, EMX2, ZBTB16, VRK1, SNRNP25, SELENOW, DEFA4, RAPGEF2, SMAD1, PPP3CB, MAD2L1, ZNF551, YME1L1,
CD38, SLC2A1, LSM5, PAK1IP1, SPRR1B, PLOD2, CDK12, TSPAN7, MT1X, MKNK1, MT2A, CLCA2, ELOA, CAV1, MED6, GLIPR1, FCER1A, THAP11, CLEC10A, ID1, SMS, CYCS, CLTB, ZNF274, NOL11,
NME1, GABPB1, CPM, EXOSC2, FASTKD5, MT1M, MRPS12, CA4, RRM2, NIP7, CPOX, RFC5, CD40, PRIM2, C1QB, MT1F, SCAF11, EPHX1, CRK, CCN1, JAG1, CA12, HBD, F13A1, S100A9,
EAF2, NUDT4, DNAJC9, RRS1, SLC26A2, USP7, PSMD11, UBE2G2, FCGR2B, CLCA4, PRDX2, TENT5A, GCG, EOGT, HACD2, EPB41L4B, PSMB3, POLE2, COL4A5, DDX21, RRN3, IL18, COL4A6, ADI1, IGF1,
GSPT1, EMP3, CXCL12, HSD11B2, LYVE1, VAMP8, ASRGL1, LSG1, MARCO, MRTO4, RAD51C, NDUFAB1, NOP16, AKR1B10, CRYAB, CAV2, BYSL, FBLN1, MCM10, ALOX5AP, MYO1B, GPNMB, ME2, KIF14, FKBP5,
CSNK2A1, STAM, THUMPD2, SFRP4, CACYBP, TFR2, HLA-DQA1, PPP2R5E, ADM, PDP1, GPX3, YWHAE, IDH3A, HOXB2, CDC20, ODC1, SLC35A3, TRA2B, CSRP1, RAB38, WDR43, PLEKHF2, DYRK3, ISG20L2, GINS2,
MT1HL1, DNM1L, AMMECR1, GOLT1B, PLK1, SEH1L, LIMA1, TMEM45A, CDC27, P2RX5, ALDH1A1, MT1G, C1QA, MT1H, CDC25A, MED17, CLIC2, JCHAIN, LRRC47, JMJD6, CASP10, OPN3, PSTPIP2, TPM4, NFATC3,
SDC2, RCAN1, FABP5, CTSC, MICB, C4BPA, STMN1, TMEM70, EREG, NOP56, NXN, PSMD12, RNF138, PUDP, AIM2, PAK1, KRT6A, MT1E, GMNN, PDSS1, CENPT, OLFM4, GCLM, S100A8, BTG3,
RPIA, ESR1, BIRC5, BTG2, PRDX4, DTL, WDR77, ADIRF, ACOT9, JUN, CLP1, PLA2G2A, TFRC, PCK1, RARRES2, PPID, GPATCH8, GRWD1
